Perturbed factor: AEBP1 (DataSet_03_300)
Organism: Homo sapiens
Source: KnockTF
Method: differential expression after knockdown or knockout of a transcription factor or cofactor; direction is not given

Most changed genes, in the source's order (500):
LRRN1, GABRQ, KRT25, KRTAP10-4, ABCC13, LOC144742, LOC440896, SNAR-I, NKX6-2, ANKRD26P1, TTTY13, KCND1, TCERG1L, TNFRSF11B, ACKR1, GPR31, ZNF169, MTA3, H1-6, ZNF208, FAM20A, ZNF37BP, PEX26, CD5, FRMPD1,
OR2B2, RHOBTB2, SACK1F, LIN52, ISL1, ADAMTS8, KRTAP19-7, DIO3OS, DLEU7, GABRA6, TMEM229B, FSCN2, ACOX3, PIP5K1A, LOC440970, ACVR1C, VWDE, PRAMEF13, PPIG, IRX2, LOC92249, ZNF808, HUNK, DGAT2, PROSER2,
PSMD12, SLF2, CYP4B1, NOX4, AEBP1, FHDC1, TTTY14, DACT3, MX1, PEG3, SLC32A1, LAX1, PSMC6, WT1-AS, ZNF551, PPIP5K2, CCDC62, DEFB104B, KCNJ4, SERPINC1, EXOC8, IFIT1, GPIHBP1, HOXC6, USP17L2,
ZIM3, PTH2R, CBLN2, GSTA7P, KLK15, DKK2, SPIC, TNFAIP6, FMR1NB, GUCY2EP, LOC100272228, ADO, NEK11, IFI6, MYOZ1, VCAN, PRAMEF22, CLIC6, LEFTY2, OR4P4, SDC4P, PCDH17, FCAR, NMNAT3, SH3GL2,
AIPL1, SELE, IL11, SNORD127, ABCB5, RYR2, GLCCI1, PCDHGC4, AQP1, SLCO4C1, SNORD115-5, HHLA1, OPN4, NXPH4, RGS16, PTN, TFAP2B, IFNB1, LINC01587, CPA5, PNCK, FLJ46361, FAM177B, LAMP5, P2RX1,
IFI44L, CEACAM16, OVOL2, KLK4, HORMAD1, IFITM5, ABCG2, VTRNA1-1, OR5AP2, GPR82, TDRD6, MUC16, NTM, POSTN, GALNT8, SLC35D3, PCSK2, GUCY1A2, GPR156, SPMIP2, DPRX, ARNT2, GSTO2, NEIL3, LOC645591,
UBTFL1, GADL1, PGR, CA4, C1S, CFAP210, IFNA16, TIGD4, PCDHB9, LOC283761, XIRP2, CTAG2, TLR9, OR14I1, FAM153A, KCNS1, CYP4F11, ZNF366, FLJ46257, NEK5, PABPC1P2, MMP10, SPHKAP, ASB15, CFAP58,
ST8SIA5, CDC20B, ANKRD20A4P, TAS2R19, RP1, PROP1, KCNE2, LOC285796, ENOX1, NAALAD2, RRAD, TAF7L, MFAP3L, OR5A2, SV2B, SLC28A1, TMSB4Y, CDH18, PKHD1L1, LINC01553, NAT8, ALPL, GJA5, OR4K13, OR56B1,
LOC728606, KRT40, BTNL9, C8B, SLC40A1, ARL11, OR7A5, SDK1, COX18, LMO3, LOC650623, HCP5, GNRH2, HTR5A, SATB2, CAPN12, TDRD5, CNGA3, VENTXP1, CTTNBP2, HYAL1, VN1R1, CRYGD, LRRIQ4, NCAPH,
ALDH1L2, CLEC10A, RASL12, PLA2G2C, SNORA14A, TIPE2, TKTL2, LOC415056, CXCL11, SLC22A1, TMEM215, MAGEL2, SEMA6D, LRRC4C, GJA4, SNORD72, LYNX1, ZNF735, PCSK9, KNG1, SBK1, GRIN2C, CIROZ, ACTA2, GPR18,
DYDC1, NHLH1, DHX57, OR8U8, CETP, ST6GALNAC1, WNT8A, FGF17, SNORD121A, TTTY4C, FAM181B, IL12RB1, CIDEA, PARD6G, SEMA3G, DORIP1, DPH6, OR14C36, CLPSL2, DOK2, ZC2HC1B, FAM197Y2, TRIL, ROBO1, GALNT14,
WNT9B, ELSPBP1, CCND2, MAL2, TFAP2E, SLC44A4, CASC2, ASXL3, RAPSN, GSTTP2, CCDC3, SLC7A10, TFPI2, OR4D1, LIN28B, NEBL, TSGA10IP, OR6C74, FABP4, SPACA4, CALHM3, BSN, HS6ST3, RPH3A, GLRB,
KIF19, B3GNT3, AOX1, P2RY6, MEIS3, XCR1, ZNF558, HSD11B1, ANKRD6, CLDN17, LUM, OR1L4, TBC1D26, FAS, RXFP3, DNASE1L3, DEPDC1, OR10K2, OR4X1, SLC6A7, NOG, SNORD92, CACNA1D, REG4, BAIAP3,
TRPC7, SNTN, LOC389023, CHRNA4, GBP5, ACKR5, ZNF239, TLX2, CCDC116, DACT1, SCARNA15, LBH, COL21A1, NPW, SPATA32, SLC9C1, TRIM42, ESX1, TNNI3, CALR3, DNAH8, PRR34, IGFN1, MICAL2, FGFBP2,
TMEM88, HAND2-AS1, OR4D11, LOC728723, BIRC7, OTP, EPHB6, SNORD103A, NCAPG, SERPINB10, PRTG, SNORD1C, ZNF415, FITM1, HHATL, TG, DHRS2, DNTT, LOC127841, CST2, RGS2, CPXM2, XAGE2, SIGLEC7, MT1G,
PLA2G3, CTRB1, OR2H2, TECTA, DNAJB13, CD36, SNHG4, ALDH3A1, PCDHA4, CLEC4D, OR2A42, SLC2A12, ASZ1, HLA-DOB, HTR1D, FHOD3, AIFM3, RELN, IFITM1, CLEC4GP1, FAM27E5, OR4C16, INSIG1, C3orf36, COL3A1,
RTP2, GARIN4, GAS1, SNORD116-27, ETV3L, MAGEB2, SRL, PGLYRP3, GPR171, MIR9-1HG, PCDHB18P, ARMC12, MBNL1-AS1, SPRR3, KLRF1, OAS1, INCENP, SPMIP5, ANKRD53, C1QTNF2, P2RX6P, S100A14, H2AC11, CFC1, SPRR2C,
SNORD91A, CYP27C1, CYFIP2, POU3F4, LOC646471, PYGM, PCDHB2, CCNA1, DNAJC5B, HLA-DMB, RSAD2, INHBB, YJEFN3, AMY1C, ADAMTS12, PDE11A, PCDHB14, TAS2R7, ADH1C, OR56A3, SLC26A10P, LYZL2, EGR4, CDKN1A, THRSP,
ENPP2, SFXN1, CYP4A22, RSPH1, LYPD1, UNC5B, BARX1, CALN1, FAM167B, ZNF491, IGF2, INSL3, CPEB2, KIR2DL4, RAB26, DKFZp434L192, PSG1, LYZL1, LILRA4, TSSK3, ZNF334, ADGRD2, KLF4, SCARA5, SORL1,
CATIP, ZDHHC15, NIBAN1, LHX3, CRHBP, LOC285965, LOC157627, CIART, ISG15, SPATA31D4, FBXO43, CAPN11, ASB16, CFAP144, TNFRSF8, NDRG4, FZD7, SNORD90, CREG2, GRID2, FLJ40852, ZNF204P, PMPCB, MOBP, SULT1C3
